# CPC006 U937 6H-ku-0063794-10.0

Organism: Homo sapiens
Source: Enrichr library LINCS L1000 Chem Pert
Set type: genes differentially expressed after treatment with a drug or compound
Resource: https://clue.io/

Up-regulated or higher (41):
- HAX1 (HCLS1 associated protein X-1)
- SPR (sepiapterin reductase)
- RINT1 (RAD50 interactor 1)
- ARHGAP33 (Rho GTPase activating protein 33)
- BRCA2 (BRCA2 DNA repair associated)
- NPAS2 (neuronal PAS domain protein 2)
- GLP2R (glucagon like peptide 2 receptor)
- ERG28 (ergosterol biosynthesis 28 homolog)
- HRH3 (histamine receptor H3)
- FUBP1 (far upstream element binding protein 1)
- PPP2R5C (protein phosphatase 2 regulatory subunit B'gamma)
- HADH (hydroxyacyl-CoA dehydrogenase)
- TWF2 (twinfilin actin binding protein 2)
- PHC1 (polyhomeotic homolog 1)
- NRG1 (neuregulin 1)
- CALCRL (calcitonin receptor like receptor)
- PPP1R17 (protein phosphatase 1 regulatory subunit 17)
- ELAVL1 (ELAV like RNA binding protein 1)
- APOF (apolipoprotein F)
- HAUS5 (HAUS augmin like complex subunit 5)
- IL22RA1 (interleukin 22 receptor subunit alpha 1)
- KAZN (kazrin, periplakin interacting protein)
- ANK2 (ankyrin 2)
- ARIH1 (ariadne RBR E3 ubiquitin protein ligase 1)
- GDPD5 (glycerophosphodiester phosphodiesterase domain containing 5)
- TAF1D (TATA-box binding protein associated factor, RNA polymerase I subunit D)
- HBB (hemoglobin subunit beta)
- CCZ1 (CCZ1 vacuolar protein trafficking and biogenesis associated)
- AICDA (activation induced cytidine deaminase)
- BBS7 (Bardet-Biedl syndrome 7)
- EIF5A (eukaryotic translation initiation factor 5A)
- AKR1C1 (aldo-keto reductase family 1 member C1)
- TAF6 (TATA-box binding protein associated factor 6)
- NAV2 (neuron navigator 2)
- CAPN1 (calpain 1)
- IL6ST (interleukin 6 cytokine family signal transducer)
- BBIP1 (BBSome interacting protein 1)
- CCT8L2 (chaperonin containing TCP1 subunit 8 like 2)
- BNC2 (basonuclin zinc finger protein 2)
- DECR1 (2,4-dienoyl-CoA reductase 1)
- CLN5 (CLN5 lysosomal BMP synthase)

Down-regulated or lower (62):
- ACTB (actin beta)
- ADAMTS7 (ADAM metallopeptidase with thrombospondin type 1 motif 7)
- ADH5 (alcohol dehydrogenase 5 (class III), chi polypeptide)
- ADM2 (adrenomedullin 2)
- AKR1C3 (aldo-keto reductase family 1 member C3)
- ANGPT2 (angiopoietin 2)
- ANO10 (anoctamin 10)
- BSPRY (B-box and SPRY domain containing)
- CCL18 (C-C motif chemokine ligand 18)
- CENPC (centromere protein C)
- CFLAR (CASP8 and FADD like apoptosis regulator)
- COPS6 (COP9 signalosome subunit 6)
- COPS7B (COP9 signalosome subunit 7B)
- COPS8 (COP9 signalosome subunit 8)
- COPZ1 (coat protein complex I subunit zeta 1)
- CREBBP (CREB binding lysine acetyltransferase)
- CSNK1A1 (casein kinase 1 alpha 1)
- CYLD (CYLD lysine 63 deubiquitinase)
- CYP11A1 (cytochrome P450 family 11 subfamily A member 1)
- DAP (death associated protein)
- DICER1 (dicer 1, ribonuclease III)
- DNPH1 (2'-deoxynucleoside 5'-phosphate N-hydrolase 1)
- DUSP3 (dual specificity phosphatase 3)
- DUSP6 (dual specificity phosphatase 6)
- ECEL1 (endothelin converting enzyme like 1)
- EIF2B2 (eukaryotic translation initiation factor 2B subunit beta)
- EML3 (EMAP like 3)
- ESR1 (estrogen receptor 1)
- EXOSC5 (exosome component 5)
- FBLN5 (fibulin 5)
- FERMT2 (FERM domain containing kindlin 2)
- FMO2 (flavin containing dimethylaniline monoxygenase 2)
- FNBP1 (formin binding protein 1)
- FUBP3 (far upstream element binding protein 3)
- HCG4 (HLA complex group 4)
- HIC2 (HIC ZBTB transcriptional repressor 2)
- HLA-B (major histocompatibility complex, class I, B)
- HSPA1A (heat shock protein family A (Hsp70) member 1A)
- HSPG2 (heparan sulfate proteoglycan 2)
- HSPH1 (heat shock protein family H (Hsp110) member 1)
- HUS1 (HUS1 checkpoint clamp component)
- KLF9 (KLF transcription factor 9)
- KNOP1 (lysine rich nucleolar protein 1)
- KRIT1 (KRIT1 ankyrin repeat containing)
- LPGAT1 (lysophosphatidylglycerol acyltransferase 1)
- MELK (maternal embryonic leucine zipper kinase)
- NALF2 (NALCN channel auxiliary factor 2)
- NFIB (nuclear factor I B)
- NOTCH1 (notch receptor 1)
- NREP (neuronal regeneration related protein)
- PDHX (pyruvate dehydrogenase complex component X)
- PDLIM1 (PDZ and LIM domain 1)
- PHGDH (phosphoglycerate dehydrogenase)
- PPARG (peroxisome proliferator activated receptor gamma)
- RASA1 (RAS p21 protein activator 1)
- SESN1 (sestrin 1)
- SPDL1 (spindle apparatus coiled-coil protein 1)
- SPTLC2 (serine palmitoyltransferase long chain base subunit 2)
- TBP (TATA-box binding protein)
- TICAM1 (TIR domain containing adaptor molecule 1)
- XBP1 (X-box binding protein 1)
- ZNF586 (zinc finger protein 586)
